Wildtype E12 E47 Neuronal GSE104065 1
Mus musculus, Enrichr library RNAseq Automatic GEO Signatures Mouse

Study: GSE104065
Set type: genes differentially expressed between conditions of a GEO RNA-seq study

Up-regulated or higher (250):
Six5, Mgat1, Tyk2, Rita1, Rfx2, Atp2a3, Togaram2, Babam1, Speg, Zbtb42, Coro2b, Tap1, Kank2, Myh14, Lfng, Dpcd, A3galt2, Dnaaf3, Btf3-ps1, Gm15793, Cdc37, Sardh, Serhl, Plcb3, Lama5,
Afap1, Ccdc136, Adamts4, Tmem98, Mrpl34, Cacna2d3, Thrsp, Rab38, Slc6a13, Arhgap24, Ankrd24, Mup16, Rab29, Ift122, Por, Cd109, Duxbl1, Disp1, Retsat, Pipox, Gm10401, Slc27a1, Ddr1, Rgr, Trim12a,
Yipf3, Kcnh6, Cdc42ep1, Tcf3, Smo, Cacng5, Sap25, Rps2-ps6, Catsperz, Ahdc1, Lynx1, Hdac4, Aox1, Ctnna1, Tdg-ps2, Nod1, Abhd14a, Cfap54, Stk33, Vwa1, Dnajc16, Spata33, Aifm3, Slc4a2, Msantd1,
Dpm3, Ift22, Mrc2, Gm18537, Fbln2, Gse1, Klf9, Pakap, Map3k11, Cd14, Zfp1003, Npepl1, BC022687, Ankrd9, Slc25a10, Pygm, Creld1, Dtna, Pon2, Nfkb2, Rom1, Ajuba, Cfap97d2, Mlc1, Nid2,
1700028J19Rik, Myadm, Uaca, Rbpms2, Rreb1, Trf, Pak4, Pcdhga1, Esyt1, Gdf15, Aqp5, Vasn, Ccno, Abca9, Egr3, Fau, Fkbp10, Cbs, Ifitm2, Crip2, Cavin3, Ptp4a3, Nphp4, Dnah8, Tpbg,
Pofut2, Ngb, Gli2, Zfp69, Cdk2ap1, Hspa2, Plod3, Fosb, Slc25a39, Tenm4, Acy1, Rnf135, Pcdhga7, Efnb1, Slc46a1, Col4a1, Eif6, Gm10036, Plekhg5, Lamb2, Card9, Ghrh, Prkcsh, Pkig, Mgmt,
Foxp4, Lrp4, Nbl1, Cd9, Ctsh, Naa38, Cd36, Trip6, Tcea3, Yap1, Als2cl, Adgra1, Tead2, Cfap74, Tmem63a, Gm16574, Prcp, Igdcc4, P3h1, Slc25a18, Ptgr1, Rps4l, Nptx1, Pla2g6, Arl4d,
Tspan5, Slc16a2, Ehd2, Cdk2ap2, Pmch, Dynlrb2, Bcl2l12, Znhit2, Serpinh1, Inppl1, Pon3, Srebf2, Egr4, Shc1, Mxra8, Foxj1, Kcne5, Gja1, Tmie, Gas1, Tmem79, Hes6, Cacng6, Kitl, Casq2,
Aldh1a1, Mfrp, Rpl41, Tmem218, Junb, Mmab, Agtrap, Klf2, A630001G21Rik, Crat, Myo1e, Hspbp1, Ccdc125, Whr1, Mvk, Hic1, Cabin1, Gm11992, Cib1, B9d2, Arl6ip4, Cep164, Tdg-ps, Ky, Aard,
Sgsm1, Pbxip1, Thsd1, Mapk3, Tkt, Myo18a, Wnt5a, Hadh, Cul7, Gm5089, Slc66a2, Dusp5, Rnh1, Tmem14c, Abhd8, Polr3b, Ncor2, Nagpa, Gm3052, Ptrh1, Btbd17, Palmd, Ckb, Pde11a, Gpn2

Down-regulated or lower (250):
Dcx, Syt16, Lrrn3, Scn1a, Rabgap1l, Arhgap35, Nefm, Phactr1, Atp8a2, Fip1l1, Rbm12b2, Mcam, Crmp1, Slc6a6, Pak5, Tpd52l1, Zfp488, Sh3kbp1, Gria2, Chst10, Grk5, Cntn1, Adam22, Cyfip2, Gm9923,
Trim67, Zfp781b, 4933427D14Rik, Spry3, Dab1, Tdrd7, Syndig1l, Shank2, Trmt11, Ptprt, Syt6, Lrrtm3, Aff3, Spock1, Tenm2, Lox, Vcan, Dnm3, Stk32a, Rlbp1, St8sia1, Rbm11, Fam184b, Greb1l, Zfpm2,
Kit, Cd200, Reep1, Gm14308, Rims1, Cadps, Hopx, Sorcs3, Nova1, Glce, Asxl3, Tmem117, St8sia4, Cntnap5b, Mgat3, Sos2, Smarca1, Ripor2, Has2, RP23-220F20.2, 9030624G23Rik, Omg, Dscam, Spo11, Shroom2,
B3gat2, Iqcb1, Cobl, Syt1, Gorab, Vgll2, S100a6, Nsg1, Slco5a1, Susd4, Tspoap1, Pcdhac2, Rtl5, Zfp711, Cav1, Uqcc6, Clgn, Gpr45, Pgrmc1, Pdgfra, Adap1, Zfp433, Slc22a23, Ptpre, Pstpip2,
Dnm1, Kcna6, Zfp951, Rab2a, Cfap53, Gabra3, Fchsd2, Sh3tc2, Loxl2, Cxcl14, Ugdh, Gm10406, Tmem178b, Ppfia2, Vmn2r1, Csmd2, Tgfa, Rpl3-ps1, Slitrk2, Fam131b, Dmrta1, Grik3, Zfp618, Gria3, Wasf3,
Tmem255a, Tspan13, Pogk, Snap91, Parp8, Epb41l4b, Gnal, Abtb3, Elovl4, Ntrk3, Magee2, Ca8, Klhdc10, Ptpn5, Rab15, Tchh, Shisa7, Prkar2b, Nap1l2, Nalcn, Gm3973, Vwc2, Dpp10, Cnih3, Sox6,
Mx1, Cacnb4, Slitrk3, Kcnrg, Lhfpl3, Abracl, Flrt3, Adamts3, Unc5c, Gabrb2, Rps7-ps3, D16Ertd472e, Gdap1, Gm13597, Prkg2, Slc2a13, Plppr1, Ss18l2, Nkd2, Gm26920, Chmp1b2, Alkbh8, Slc1a1, Gpr27, Ppfibp1,
Rnf144b, Basp1, Kctd4, Nav3, Gpr85, Fhod3, Nlgn3, Chrm1, Fyn, Pcdh15, Mb21d2, Pcdh11x, Tmem62, Gnb4, Ppp1r14c, L1cam, Ets1, Ugt8a, Fstl5, Pkia, Igf2, Tdg, Anxa1, Sestd1, Hecw2,
Lgi1, Scfd2, Kif13a, Kcnip1, Marchf1, Rps12l1, Phyhipl, Gmds, Klhl13, Fnbp1l, Hfm1, Gprasp2, Hdgfl3, Zdhhc2, Upp2, Kcnd2, Unc80, Gucy1b1, Gfra1, Elovl7, Kif5c, Moxd1, Cacna1d, Rundc3b, Kifap3,
Ctnna2, Gm7332, Gpcpd1, Grem1, Ckmt1, Ccn4, Serp2, Alcam, Gabrb3, Lrrtm4, Sfrp1, Brinp1, Ppp1r16b, Nmnat2, Epb41l1, Atp10b, Gfod1, Slc16a7, Tro, Xkr6, Bex4, Plppr5, Lrrc49, Akap7, Rnf144a
